# Genes Down-Regulated In Genes Changed In Vehicle Treated Vs Untreated Friedreich Ataxia Carrier Blood Cells GSE30933

Organism: Homo sapiens
Source: Enrichr library HDSigDB Human 2021
Set type: gene signatures collected for Huntington's disease research
Resource: https://www.hdinhd.org/

Genes (17):
RPS6KA3, IL36RN, SLC25A40, SPIN1, UBE2D2, MAP4, DCUN1D1, PCGF6, RAPGEF1, WDFY3, PPDPF, ADNP, LYPLA1, ITPR1, MAPK1, BPNT1, INO80D

Study: GSE30933
